# FOXO1 KO MOUSE GSE36948 CREEDSID GENE 2493 UP

Organism: Mus musculus (genes given as human orthologs)
Source: ChEA3 benchmark signatures
Content: genes that go up after a single transcription factor is knocked out, knocked down or overexpressed (GEO study)

Genes (230):
ABHD17A ACAA2 ACOT13 AFG1L AGPAT3 AGTRAP AIMP1 ALAS2 ALDH1A1 ALG1 ALKBH7 ANAPC13 ANXA5 AP1S1 AP2S1 APOC1 ARF5 ATP6V1G1 ATRIP AVP B3GALT6 BAALC BASP1 BCKDHB BLOC1S4
C12orf57 C1QB C1QC C1QTNF4 C2 CAMK1 CAVIN3 CBR3 CCDC124 CCDC90B CCL17 CDK5RAP1 CHMP5 CHPT1 CNPY2 COA6 COMMD5 COX20 COX5B COX6C COX7A2L CRHBP CXCL14 DCTN3 DDN
DEDD2 DENND10 DNLZ DTNBP1 DUSP28 DYNLT3 EEF1AKMT1 EMC8 ENHO ETFA ETFRF1 EXOSC5 FAM162A FAM181B FBXL15 FGFR1OP2 FOS GDPD3 GFAP GHITM GINM1 GLRX GNG13 GPN2 GPR135
GPR19 H2AC12 H2AC13 H2AC15 H2AC20 H2AC7 H2AZ1 H2AZ2 H2BC14 H2BC15 H2BC7 H2BC9 H4C11 H4C12 H4C9 HIGD1A HINT2 HJURP HMOX2 HSPA5 IGF2 INAFM1 INO80B IP6K2 JUNB
KCNE5 LCMT1 LGALS1 LGMN LSM4 MACROD1 MAGOH MAPRE1 MC4R MCRIP2 MED30 METRN MROH7 MRPL16 MRPL30 MRPL52 MRPL53 MRPL54 MRPS24 MRPS30 MT-ND4L MVB12A NAT14 NDUFA6 NDUFB5
NECAP2 NENF NKX6-2 NME3 NMS NOSIP NR6A1 OPA3 OSTF1 OXLD1 PALS2 PAM16 PCBD2 PDCD2 PDCD2L PHGDH PIGX PIN4 PLA2G7 PNO1 POLR1F POLR2F PPP1R35 PRKCG PRPF38B
PRRT4 PSMC3IP PSMD14 PTMS PTP4A1 PTS RABAC1 RAMAC RAMP1 RGCC RGS10 RGS5 RNA28S5 RNASEH2C RND2 RPA3 RPRML RPS10 RPS26 RPS27L RPS4XP3 RTN2 RUNDC3A RUSC2 S100A13
SAP30 SCAND1 SCHIP1 SDHAF1 SEC61B SELENOF SELENOW SERP1 SIVA1 SLC39A10 SLC7A14 SMARCD3 SNHG12 SNRPF SPCS3 SPOCK3 SPR SPTSSA SRSF12 SSPN SSTR1 STARD10 STMN3 STMN4 STRAP
SUMO3 TAF1D TAX1BP1 TESK1 TIMM50 TIMP4 TMED2 TMEM126B TMEM160 TMEM205 TMEM238 TMEM242 TMEM50A TPGS1 TRAPPC6A TRMT10C TRNAU1AP TRNP1 TST TTC27 TXNL4A UAP1L1 UBA3 UBE2E1 UCHL5
UQCRC1 USP29 VPS36 YIF1B ZMAT5
